Organism: Homo sapiens
Source: Harmonizome dataset LINCS L1000 CMAP Chemical Perturbation Consensus Signatures
Set type: small molecule perturbation
Association: gene-small molecule associations by differential expression of gene following small molecule perturbation
Measurement: gene expression by L1000 assay

Increased expression (172):
ADI1, SC5D, RNF103, UBR2, SLC39A14, ISCA1, HMGCR, CAB39, STK38L, UBE2B, PDLIM3, COL11A1, SLC38A2, SUN1, NAA50, ZBTB18, MPC1, SERINC1, MORF4L2, ATP6V1E1, MACO1, CUL3, RNF11, KLHL26, CTH,
BTAF1, MAP2K1, BZW2, GCH1, MFAP3, PGM3, PDP1, CALCOCO1, EGR1, DLG2, MIR22HG, ZNF331, BCL11B, ZFAND5, RGS16, CGGBP1, RMND5A, MOSPD1, TBC1D4, PANK3, PREPL, MMUT, PRP4K, KCTD5, GREM1,
YRDC, P4HA1, ATP6V1A, USO1, AGO3, BCAS2, ARF4, YTHDC1, SUSD6, SLC30A5, ST13, CTSV, GPBP1L1, NRBF2, PPIP5K1, HIPK1, TOR1AIP1, SLC31A1, SARAF, RPL37A, SHQ1, INSIG2, TM9SF2, RAB5A, NPTN,
TFRC, FBXO34, SLC25A4, MAP1LC3B, RPS18, RPL23A, DDX3X, SORT1, YBX1, FOLR3, ACSL3, RPS15, TEX2, SNAP23, NUMB, MAPK1IP1L, PJA2, PGK1, IQGAP2, MAB21L2, SRSF5, SLC25A17, SS18L1, TRIB2, RSBN1,
TOPORS, SLC28A3, GFPT1, ARL6IP1, CYTH1, LIG4, LRRC2, JARID2, IDS, FOXO4, PRRC1, KCTD13, LEFTY1, BNIP3L, ODC1, CD164, B3GALT2, CDC37L1, SLC35D1, PPP3CB, ATP6AP2, ZFPM2, WASL, WDR26, MOAP1,
AKAP9, CDC27, GPRASP1, MEF2D, RGS2, ULK1, TBCC, RRM2, MYL12B, ANKRD46, ALDH6A1, TVP23B, FAM53C, PAN2, NKRF, CD4, TMEM59, BBX, EGR3, SIRT1, YPEL5, MYL12A, SRP54, COMP, HACD2,
TUFT1, KDELR2, FAM8A1, UBXN2B, NDEL1, PADI2, RPS7, CBLL1, RAD21, ADIPOR1, VTCN1, HAUS6, ZBTB1, CRIPT, HAPLN1, LRRC15, VPS13A, GABARAPL2, SLC12A2, VASH2, SPAG9, ARL8B

Decreased expression (262):
CHAD, SPINK5, EVA1B, ARHGEF15, SCNN1B, TEX28, GSS, SLC28A1, FUT2, PGLYRP4, CCDC170, TRPC2, KCNC3, DMBT1, ASMTL-AS1, IVL, OGFOD3, DRAM1, XYLT2, SEMA4F, PAX2, SCN5A, TGFBR3, CEP250, SLC35H1,
GGT5, UNKL, SFTPD, GEMIN7, HDAC11, DTNB, FAM124B, EMP3, ID1, AKT1, FBN2, POLL, CCDC85C, PLPP2, HLA-DRB6, S1PR5, NRIP2, CD151, JMJD7, LTBP4, CCDC57, PCBP4, RHOC, AQP5, SDC4,
STRA6, UBL4A, SNCAIP, CHMP6, FRMD1, SLC67A1-AS, SFTPC, WFDC2, SCGB1A1, SLC12A4, TMC6, ABLIM3, ESPN, ADAMTS8, OTOF, SLPI, MDK, AHNAK2, BAG1, KIR3DL3, LMAN1L, NLE1, RASGRF1, PWP1, HOXB1,
EFNA5, PALMD, PTK6, INO80D, PRPF31, RFXANK, CENPX, TPSG1, PON2, CSTPP1, DSPP, CIB2, GPR143, GPR161, ASPSCR1, ADCY3, PMP2, TSR3, TREX2, MECOM, MALL, BIN1, FNDC11, PDZK1, SLCO2A1,
PTPRU, CDC42EP4, HYI, RDH8, FXYD5, CHRNB3, NECAB3, TRH, C10orf95, MZT2A, SLC16A8, NT5C, ZIC4, TLX1, CDCA4, CASKIN2, NLRX1, TAF6L, KCNA10, LY6E, LMX1B, GDF5, GATB, FZD2, SAP30BP,
MKS1, BLVRA, OTUB2, SULT2B1, ANO2, CAPN2, WDR4, HAVCR1, DNAJC17, PPP1R26, ATN1, EEF1D, FN3K, PMVK, BMP4, WWC1, PKP3, ABCA3, ROS1, GJA4, FBXW4P1, PTPN18, GRM4, PGLS, TFDP3,
FOXP3, P3H3, PHLDB1, CLUL1, SERPINB3, MSMB, ZNF324B, LRRC61, SFTPA2, NME4, MPZL2, GSTT2, MFAP2, CD63, KAZALD1, HNF1B, LETM1, ADARB2, USP14, ZMYND10, CCDC40, PRPF19, ACSL5, LIG3, COPS6,
ERGIC3, TFPI, EFCAB6, RBPJL, POLR1E, FBL, FHL2, ADORA1, FGF3, DCTD, TRIOBP, WNT11, NAAA, SLC35D2, FBXO2, MBL1P, ANGPTL7, NRXN1, ROR2, SLC52A1, CHST2, POFUT1, CASP4, APOBEC3F, DCHS2,
ADCYAP1R1, TACSTD2, HOXB7, CROCC, MELTF, UTS2, KCNG2, SGSH, SPAG4, SEC14L3, RGS12, PROCR, NR2F1, PSMC3, ADRA2C, DIO3, TEX13B, FBXW4, NMUR1, GFRA3, ARPC1B, CAVIN3, HNRNPUL1, SORBS3, CST5,
HIP1, ANKRD40, SMAGP, TUBA3D, DDX52, OBSCN, NAP1L4, TMEM161A, EGFR, XPA, A4GALT, STEAP1B, TBX6, SLC15A1, CACNG5, LHX5, RPL13P5, SLC22A17, PDCD11, BABAM1, TYR, PHLDA3, CYP2U1, TPH1, ZNF821,
FRAS1, CRIP1, SEMA3G, FMO2, PACSIN3, CYBC1, SMG9, OXLD1, IFNA6, BCL7C, GUCA1B, MRPS30

Gene set: BRD-K01225799
